# CHEK2_knockdown_84_GSE27869

Organism: Homo sapiens
Source: Enrichr library Kinase Perturbations from GEO
Set type: genes differentially expressed after knockdown, knockout, mutation or overexpression of the named gene
Resource: http://www.ncbi.nlm.nih.gov/geo/

Up-regulated or higher (300):
AASS, ABCF2, ABCG2, ABHD14B, ABHD17C, ACHE, ACTG2, ADD1, AGBL5, AMBRA1, ANKRD16, ANKRD27, ANXA2, AP2S1, APOM, ARHGAP10, ARID5A, ART5, ASTE1, ATF2, ATG14, ATG4D, ATP5MJ, BABAM2, BACC1,
BCAS4, BEST3, BLK, BPNT1, BRD1, CABLES1, CACFD1, CASP2, CASP5, CCDC126, CCL22, CCNE1, CDC27, CERS6, CETN2, CGNL1, CHD4, CHKA, CHN1, CHTOP, CKAP2, CLEC11A, CLN6, COA4, COMMD4,
CPLX2, CREB3L2, CSF2RA, CST6, CTDSP2, CTPS1, CTSC, CXCR3, CYB561A3, DCAF7, DCTD, DDT, DECR2, DHX30, DHX35, DIABLO, DMAC2, DMD, DNMT3A, DPP3, DPY19L2P2, DUS1L, DYM, DYNLRB1, EBAG9,
EBPL, ECI1, EEF1B2, EIF2B3, EMC4, EOGT, EPHA2, ERCC4, ERCC6L2, ESAM, ESYT1, EXOC1, EXOC6B, EXOSC1, EYA1, F9, FAM111A, FAM204A, FAM217B, FANCF, FASTKD1, FBXL4, FBXW11, FITM2, FOSL2,
GABPA, GABPB1, GAS2L3, GMEB2, GPR83, GTPBP3, GUSBP3, HACE1, HDGFL3, HEBP2, HMGXB4, HSBP1L1, HYI, HYLS1, IL4, INPP4A, IQSEC1, ITGB1BP1, KAT2A, KBTBD4, KDELR2, KIF13B, KIT, KLF3, KLHL18,
KLHL25, LANCL2, LDHB, LETMD1, LIN28A, LMF1, LOC153811, LOC339803, LPCAT2, LY6G5B, MACROH2A1, MBD4, MED8, METTL26, MICAL3, MIEN1, MITD1, MORC2, MPG, MRC2, MRPL13, MRPL19, MRPL35, MRPL9, MRPS16,
MRPS23, MRS2, MTA1, MTFMT, MTO1, MTX2, MYLK, NAA10, NAGPA, NARS2, NAT1, NBN, NCK1, NDST1, NDUFA9, NDUFAB1, NDUFAF3, NEK2, NFU1, NFYA, NHLRC2, NMRAL1, NOL4L, NPAS2, NPLOC4,
NSA2, NUDT2, ORAI2, PABPN1, PAK1, PBRM1, PCBP4, PCDHA9, PCDHGA11, PDPR, PEX2, PHLDA3, PIEZO2, PIGL, PLIN2, PLPP6, POLA2, POLR2M, PPA2, PPIL1, PPP1R35, PPP2R2A, PPP2R5B, PPP4R2, PRICKLE1,
PSMA5, PSMB5, PTOV1, PTS, RAB22A, RAB7A, RARB, RBMXL1, RCCD1, RCE1, RDH13, RDH14, RFT1, RMDN3, RNASEH2C, RNPS1, RORB, RPIA, RPL15, RPL32, RPL34, RPS12, RPS24, RPS26, RPS27,
RPS9, RRAS2, RSBN1, RWDD3, SAMD14, SAP30, SCAP, SCARF2, SCO2, SCRN3, SDC1, SDHA, SEC14L1, SEPHS2, SFMBT1, SIGLEC10, SKIC2, SLC16A2, SLC23A2, SLC25A10, SLC25A13, SMG6, SNRPD3, SNX8, SOX7,
SPAG16, SPIRE1, SPTAN1, SRD5A1, SRM, STEAP2, STIM1, STRA13, SUMO1, SYDE1, SYT2, TAF1C, TBL3, TENT4B, TIMP4, TINF2, TMEM141, TMEM185B, TMEM237, TMEM59L, TNRC6C, TPI1, TRAF4, TRAPPC13, TRAPPC2,
TRIM39, TTC31, TXNL4A, UBAP2L, UBE2H, UCHL1, UMOD, UQCC2, UTP4, VANGL1, VASP, WDR37, WDR77, YJU2B, YWHAQ, ZBTB39, ZCCHC14, ZNF112, ZNF134, ZNF200, ZNF266, ZNF32, ZNF395, ZNF747, ZNF768

Down-regulated or lower (300):
ABCB6, ACAP2, ACO2, ACVR1B, AGFG2, AMOTL2, ANAPC15, ANAPC5, APBB1IP, APMAP, APP, AQR, ARHGAP31, ARL3, ARMC10, ATP5ME, AXL, BICD2, BNIP3, BPNT2, C18orf32, C19orf53, C1GALT1C1, CACNB1, CALY,
CAMLG, CCDC43, CDC42EP4, CHCHD2, CHEK2, CIPC, CKM, CLPX, CNST, COASY, COG3, COPE, CSRP1, CTHRC1, CTSL, DAG1, DBT, DCTN3, DDX23, DDX31, DESI1, DGKQ, DHCR24, DIMT1, DLAT,
DLG5, DNAH1, DNAJC3, DNAL1, DNTTIP1, DPP8, DTWD1, DYNC1H1, DYRK2, EIF3C, ENTR1, ENTREP2, EPC1, EPRS1, ERH, ERMP1, ERO1B, ERRFI1, EVI2B, FAHD1, FAIM, FAM135A, FAM193A, FAM222B, FARP2,
FASTK, FBXO28, FBXO31, FDFT1, FGF11, FGF5, FGF6, FHIP1B, FKBP7, FTH1, FXR1, GALNT12, GBP3, GCA, GCN1, GDF9, GIN1, GLA, GLI1, GLRX5, GLUL, GNB5, GNPAT, GOLM1, GTF2E2,
GULP1, GZMM, H2AJ, H2BC11, HAAO, HADHB, HAUS2, HEBP1, HGS, HIF1AN, HMGCR, HTATIP2, HUWE1, HYPK, ICMT, IGHMBP2, IKBKG, ILKAP, INPP1, INTS3, IPO9, IQCE, JAGN1, JKAMP, JMJD6,
KATNBL1, KIF1B, KIF21B, KIF3B, KIF3C, KIFBP, KIN, KLF7, KLHL28, KPNA3, KSR1, LCMT2, LDLR, LIMK2, LIN7A, LNX2, LPIN1, LRRC59, LRRC8D, LSG1, MAGEA3, MAGT1, MAP3K2, MAPRE1, MAPRE2,
MEAK7, MESD, MIGA2, MIR31HG, MKRN1, MOSPD1, MRFAP1, MRPL27, MRPL51, MRPL52, MRPS31, MSH3, MSL1, MTERF2, MTF1, MYNN, MYO5A, NAXD, NDUFAF4, NDUFV2, NEMF, NFAM1, NFIA, NFKB1, NFYC,
NIT1, NR4A1, NUDT15, OCEL1, OR10H3, OR7C2, OTUD4, OXSM, PARD3, PCIF1, PDE6G, PDLIM1, PEX26, PGM3, PIK3IP1, PLS3, PNLIPRP1, POLR2H, POMT2, POU2AF1, PPM1A, PPP2R5C, PRC1, PRKAR1A, PROP1,
PRPF18, PRR15L, PRUNE2, PTP4A2, QDPR, QKI, RAI1, RAP1A, RBM15B, RECQL5, RFK, RLIG1, RNASE4, RNASE6, RNF26, ROBO4, RPL38, RPL41, RPLP2, RPS11, RPS13, RSRC1, S100A2, SETD1B, SETX,
SFXN5, SHC2, SIAH2, SLC22A12, SLC25A5, SLC35A1, SLC35E3, SMG5, SMUG1, SNHG21, SNX18, SNX4, SPATA7, SPCS3, SQLE, SRGAP1, SRSF3, ST8SIA4, STRN4, STX6, STX7, SUGT1, SYNCRIP, TEDC1, TESK2,
THSD4, TIMCC, TIMM10B, TM4SF19, TMA7, TMCC3, TMED4, TMEM11, TMEM242, TMEM248, TMEM255A, TNNT1, TNPO1, TNPO3, TOMM7, TRMT1L, TSC22D1, TTL, TTLL2, UBE2E3, UBE2T, UBXN11, UBXN7, UCA1, UFL1,
UFSP2, UNC50, UQCR11, USP3, USP37, USP47, VAMP3, VAMP4, VIM, VPS26A, VPS37C, VTN, XCL1, XRCC5, YIPF4, YIPF6, YTHDF1, ZC3H7B, ZCCHC17, ZCCHC2, ZFYVE21, ZKSCAN5, ZNF346, ZNF385D, ZNF692

Study: GSE27869
